Organism: Homo sapiens
Source: Enrichr library Kinase Perturbations from GEO
Set type: genes differentially expressed after knockdown, knockout, mutation or overexpression of the named gene
Resource: http://www.ncbi.nlm.nih.gov/geo/

Up-regulated or higher (300):
ABCC3, ACADM, ACSL1, ACVRL1, ADA, ADAMDEC1, ADIPOR2, AKR1A1, ANKH, ANXA4, ANXA5, ANXA6, AP3S1, APBB1IP, ARHGAP39, ARL2BP, ARL4A, ASAH1, ATF1, ATP2A1, ATP5MF, ATP6V1D, AURKA, B4GALT3, BASP1,
BDKRB1, BDNF, BPNT2, BRD7, CACHD1, CADPS, CANT1, CAVIN1, CCNC, CD14, CD244, CD247, CD300C, CD5L, CD93, CDC42SE1, CDC45, CDIPT, CDKN2C, CLIP1, CLN3, CLPS, CMTM7, COL19A1, COL1A2,
COMT, COPB1, COPS8, COX4I1, CPNE1, CRAT, CRISP2, CRYBA1, CRYL1, CRYZ, CSTF3, CTSB, CYB5B, CYP21A2, CYP2C8, DAGLB, DAO, DAPK2, DBI, DHRS1, DHX15, DOCK5, DOK2, DPF2, DPF3,
ECI2, EI24, EIF2AK2, EIF4EBP1, ELOVL5, EPO, EPOR, ETFA, F7, FAM110A, FBP2, FCER1G, FEZ1, FKBP1B, FKBP9, FLT3, FNDC3A, FOXD1, G3BP2, GATM, GJA1, GJB1, GLDC, GP5, GPC4,
GPHN, GRN, GRPEL2, GSTM5, GTF2B, GTF2E2, GUCA1A, GUSB, HAGH, HGSNAT, HIPK2, HMOX1, HOXA1, HOXD3, HP, HRAS, HTR5A, HTRA1, IDE, IDH1, IDH2, IFNA4, IKBKG, IL13, ILKAP,
INHA, INMT, INPP5B, INTS11, IPO11, IQGAP3, IRGM, ISOC1, ITGB4, ITM2B, IVD, KCNA2, KCNAB1, KCNH1, KCNN4, KCNS2, KCNU1, KIF2A, KITLG, KLC1, KLF10, KLRB1, KMT5A, KRT77, KRTAP3-1,
LAG3, LAT, LEF1, LEFTY1, LILRB3, LLGL1, LPCAT1, LRG1, LTBP4, LTBR, MAK, MAP3K1, MATN2, MDM2, MFAP4, MFGE8, MFNG, MIEN1, MRC1, MRPL46, MRPL49, MSH2, NAGK, NAV1, NECAP1,
NEFH, NR2F6, NRP1, NUSAP1, OSER1, OSTF1, OXCT1, PARL, PBX2, PCCB, PCDHA10, PCSK4, PEPD, PHF12, PIGU, PKP4, PLA2G7, PLBD1, PLD2, POU5F1, PPA2, PPARG, PRDX1, PRKAR1A, PRMT3,
PSD, PSMB9, PSPN, PTGDR, PTGR1, PTP4A1, PTPRE, PTPRO, PVALB, PYCR2, QKI, RAB34, RAB9A, RARS2, RCN2, REEP5, RFNG, RFX2, RGL1, RGS19, RHAG, RMC1, RNF112, RORA, RPN2,
RXYLT1, SAC3D1, SCAMP1, SCARB2, SEC13, SEC14L1, SEPTIN9, SERPINF1, SERPINF2, SEZ6L, SH3BGRL2, SIAH2, SKAP2, SKI, SLC16A1, SLC23A2, SLC25A53, SLC66A3, SLC6A18, SLPI, SMAD1, SMIM20, SNX10, SOCS2, SPIC,
SSTR1, SSX2IP, ST6GALNAC2, STX12, SUMO3, SYPL2, TBXAS1, TCF20, TDG, TENM4, TEP1, TGM2, THRA, TIAM1, TIGD5, TIMM23, TLK2, TLX2, TMEFF2, TMEM141, TMEM14C, TMEM205, TMPO, TNFRSF1B, TNFRSF21,
TNFSF12, TOLLIP, TPST2, TRAK2, TRAPPC10, TRAPPC5, TSC2, TXK, UBA1, UBA7, UBC, UBQLN2, UGP2, USP15, VCAM1, VPS26C, VPS53, VPS54, WBP1L, WDR26, WHR1, WLS, YJU2, ZFAND2A, ZFP36

Down-regulated or lower (300):
ABCB8, ACP6, ADCY7, ADD1, ADH5, AKAP1, AKT2, ANGEL2, AOC3, APOA1, APOBEC1, ARHGAP45, ARIH2, ARMCX2, ARNT2, ARPP19, ARTN, ATP5F1D, BANP, BCAR1, BCAT2, BCL2, BLK, BLM, BTF3,
CACNA1E, CACNG1, CASP2, CASP4, CCL22, CCR6, CD200, CD22, CD48, CD79B, CDADC1, CDCA4, CDK16, CENPA, CERK, CHD1, CHFR, CHMP7, CLCN5, CMTM6, COMMD2, COMMD5, COPE, COPS3, CORO1A,
COX7A2, CR1L, CTR9, CTSE, CTSH, CUEDC2, CXCR5, CXXC1, CYP11A1, DAXX, DDX51, DDX54, DFFA, DGKA, DHRS3, DHRSX, DMRTB1, DNAJB11, DNAJB13, DNAJC10, DNTTIP2, DOK1, DPH5, DPM3, DPP8,
DRAP1, DTX1, EDF1, EEF2, EEIG1, EFTUD2, EIF1AX, EIF1AY, EIF2B1, EIF2B2, EIF2S1, EIF5B, ELL2, ERBB4, ERH, EXOSC7, EXT2, EZH1, F2RL2, FAM107B, FAM3C, FDX1, FGF11, FMC1, FRMD8,
GALT, GGNBP2, GGPS1, GIMAP4, GNE, GPN2, GPN3, GPS1, GRAP2, GTF2F1, GUCY2C, HADHB, HCN2, HDGFL2, HDLBP, HINT2, HIP1R, HIVEP2, HLA-DOA, HLA-DQB1, HNRNPUL2, HOXA4, HOXD12, HPS1, HSD17B7,
HSPA14, HTR7, IFT172, IL16, IL6R, ILF2, IMP3, IQGAP1, ITIH5, ITPKB, KCNN1, KCTD20, KRAS, KRR1, LAMB3, LCOR, LGALSL, LMBR1L, LMO2, LOC102288414, LPCAT3, LSM4, LSM8, LY9, LYPLA1,
MAGOH, MAP3K5, MAPK3, MARS1, MAT2B, MCL1, MCOLN2, METTL3, METTL5, MLLT10, MNT, MRPL33, MRPL41, MRPL52, MRPS21, MSN, MTF2, MTFR1L, MYF6, MYO1E, NAT1, NCAPH2, NCOA5, NDRG3, NEK7,
NEO1, NFKBIB, NGRN, NLRX1, NMB, NPM1, NR0B2, NSMCE1, NSMCE3, NUDC, NUDCD2, NUP93, OGFR, ORC5, OTP, PACRGL, PACSIN1, PCBP1, PDK1, PDRG1, PDZK1, PEX11A, PFDN6, PGRMC2, PIGS,
PIH1D1, PIK3CA, PIPOX, PMPCB, PPA1, PPP1R7, PRIM1, PRKCB, PRM3, PRPF19, PRRC1, PRX, PSMA2, PSMA4, PSMA5, PSMA7, PSMC3, PSPH, PTH, PTPN14, PTPRA, PTPRCAP, PURA, PXK, RAB33A,
RABGGTA, RAD17, RAD50, RAD51D, RANGRF, RDH5, REXO1, RGR, RHOH, RHPN1, RPA3, RPL10, RPL21, RPL6, RPL7A, RPS19, RPS26, RRAGA, RSPH1, SCMH1, SDHAF1, SEPTIN7, SERPINB1, SF3B3, SFR1,
SH3RF1, SHISA5, SIVA1, SLC25A44, SLC25A47, SLC25A5, SLC50A1, SLC60A1, SMYD2, SNRPD2, SNX1, SOX3, SPAST, SRSF9, SSR2, ST3GAL1, ST8SIA2, SULT4A1, TBC1D23, TBL1XR1, TCF4, TERF2, THUMPD3, TLR6, TOMM7,
TOP3B, TPST1, TRAF3IP2, TSPAN32, TUBG2, TWIST1, UBLCP1, UFM1, USP1, USP24, VAMP1, VPS4B, VTI1A, WASHC3, WDR48, WDR6, WWP2, YBX1, YPEL3, YWHAH, YWHAQ, ZFAND5, ZFR, ZNF148, ZNF653

Set: BTK_knockout_2_GDS1346
Study: GDS1346
